Gene set: CPC008 PC3 24H-ncgc00185923-01-10.0
Species: Homo sapiens
Database: Enrichr library LINCS L1000 Chem Pert
Set type: genes differentially expressed after treatment with a drug or compound
Resource: https://clue.io/

Up-regulated or higher (17):
- CLEC4M (C-type lectin domain family 4 member M)
- KLHL20 (kelch like family member 20)
- NPY4R (neuropeptide Y receptor Y4)
- CORIN (corin, serine peptidase)
- GNAS (GNAS complex locus)
- HMOX1 (heme oxygenase 1)
- GDI2 (GDP dissociation inhibitor 2)
- AZGP1P1 (AZGP1 pseudogene 1)
- GAS2 (growth arrest specific 2)
- ASXL2 (ASXL transcriptional regulator 2)
- CTNNAL1 (catenin alpha like 1)
- BNIP3 (BCL2 interacting protein 3)
- MYO1F (myosin IF)
- DIPK2B (divergent protein kinase domain 2B)
- GPATCH1 (G-patch domain containing 1)
- KCND3 (potassium voltage-gated channel subfamily D member 3)
- PRPF18 (pre-mRNA processing factor 18)

Down-regulated or lower (16):
- ALDH9A1 (aldehyde dehydrogenase 9 family member A1)
- AMIGO2 (adhesion molecule with Ig like domain 2)
- AOX1 (aldehyde oxidase 1)
- ARID3B (AT-rich interaction domain 3B)
- ATP6V0E1 (ATPase H+ transporting V0 subunit e1)
- BABAM2 (BRISC and BRCA1 A complex member 2)
- CASP10 (caspase 10)
- CCND1 (cyclin D1)
- CD33 (CD33 molecule)
- CDADC1 (cytidine and dCMP deaminase domain containing 1)
- CROCCP3 (CROCC pseudogene 3)
- CYP2A6 (cytochrome P450 family 2 subfamily A member 6)
- ERLIN1 (ER lipid raft associated 1)
- FMO2 (flavin containing dimethylaniline monoxygenase 2)
- LIN7A (lin-7 cell polarity scaffold A)
- NRSN2 (neurensin 2)
